Organism: Homo sapiens
Source: Enrichr library Proteomics Drug Atlas 2023
Set type: proteins whose abundance changes after treatment with a compound
Resource: https://www.nature.com/articles/s41587-022-01539-0

Up-regulated or higher (145):
ANKRD46, FN1, PHLDA3, COASY, HINFP, CCNB1, TPGS1, CEP89, TNPO2, PIP, GPATCH3, CDK9, PRC1, RBM4, P4HTM, KIF18A, MRM3, SLC4A11, FAM204A, BCL6, CUEDC2, HOXB7, IKBIP, ZNF469, MTFR2,
MIB2, MAPK8IP3, TACC3, MKNK2, FBXL6, KIF2C, COMTD1, NAXD, CSNK1G1, TPX2, CDCA5, CBLL1, TAGLN, ISYNA1, RAD54L, FBXL8, ZNF714, CSNK1E, PIMREG, CDCA3, CRY2, CDC37, PPP2R3C, CLCN2, PLIN2,
CEP72, ARVCF, SRA1, DNAH14, CLK4, CLK2, YRDC, NDOR1, UBE2E2, ZC3H11A, NGRN, HOXA7, PDIK1L, ORC1, NET1, ZRSR2, ANKRD24, POLR1D, RRP7A, BDH1, SIRT7, CD63, PTPN14, RECK, MAPK7,
POF1B, CCNT1, JMJD8, F5, RCAN1, KMT2B, DNAJB6, G2E3, INCENP, TP53, GLMP, GREB1, F10, MAP4, MSANTD3, DNAH12, ITPRIPL2, CLK3, E2F7, TTC38, TRIM29, BBS10, NME3, DALRD3, SLC4A2,
TTC14, ESPN, WDR53, SCD5, PLA2G6, CLK1, FOXM1, PER1, TFAP4, RHOD, MRM2, ICAM5, ANKS6, CCND3, MDM2, APLP1, TRAIP, AURKA, LARGE2, SYCP1, CCNT2, BRF1, KAT8, SCNM1, SGSH,
YDJC, MTG2, PUF60, CDC25A, AZGP1, ZNF174, SLC26A6, FEN1, NACC2, PRR11, SCN11A, DPP7, PSMC1, TMUB1, TTC17, ADAT3, MERTK, MARCKS, KIF20A, CHKB

Down-regulated or lower (148):
- CRIM1 (cysteine rich transmembrane BMP regulator 1)
- WDR25 (WD repeat domain 25)
- SOX13 (SRY-box transcription factor 13)
- KLHL17 (kelch like family member 17)
- ITGB4 (integrin subunit beta 4)
- AFF1 (ALF transcription elongation factor 1)
- B9D1 (B9 domain containing 1)
- SERPINC1 (serpin family C member 1)
- CEBPB (CCAAT enhancer binding protein beta)
- MT1E (metallothionein 1E)
- DUSP4 (dual specificity phosphatase 4)
- SDCCAG8 (SHH signaling and ciliogenesis regulator SDCCAG8)
- TSPAN5 (tetraspanin 5)
- CHST7 (carbohydrate sulfotransferase 7)
- CSRP2 (cysteine and glycine rich protein 2)
- TACSTD2 (tumor associated calcium signal transducer 2)
- PPP1R15B (protein phosphatase 1 regulatory subunit 15B)
- ZNF275 (zinc finger protein 275)
- ZNF552 (zinc finger protein 552)
- CCPG1 (cell cycle progression 1)
- SDC4 (syndecan 4)
- SYTL3 (synaptotagmin like 3)
- HELB (DNA helicase B)
- SEMA4F (ssemaphorin 4F)
- RBM47 (RNA binding motif protein 47)
- RRM2 (ribonucleotide reductase regulatory subunit M2)
- NCAM1 (neural cell adhesion molecule 1)
- NCOA1 (nuclear receptor coactivator 1)
- OBSL1 (obscurin like cytoskeletal adaptor 1)
- MAP3K5 (mitogen-activated protein kinase kinase kinase 5)
- KMT2C (lysine methyltransferase 2C)
- H1-0 (H1.0 linker histone)
- ARHGAP23 (Rho GTPase activating protein 23)
- RTN4R (reticulon 4 receptor)
- SP4 (Sp4 transcription factor)
- PFDN4 (prefoldin subunit 4)
- NRP1 (neuropilin 1)
- LCORL (ligand dependent nuclear receptor corepressor like)
- WNT16 (Wnt family member 16)
- GTSF1 (gametocyte specific factor 1)
- SPG11 (SPG11 vesicle trafficking associated, spatacsin)
- SQSTM1 (sequestosome 1)
- TIAM1 (TIAM Rac1 associated GEF 1)
- REPS2 (RALBP1 associated Eps domain containing 2)
- SERINC5 (serine incorporator 5)
- PHC1 (polyhomeotic homolog 1)
- USP53 (ubiquitin specific peptidase 53)
- PRKCQ (protein kinase C theta)
- NR1D1 (nuclear receptor subfamily 1 group D member 1)
- NABP1 (nucleic acid binding protein 1)
- AREG (amphiregulin)
- CCDC28A (coiled-coil domain containing 28A)
- MAFF (MAF bZIP transcription factor F)
- SAPCD2 (suppressor APC domain containing 2)
- TNFRSF6B (TNF receptor superfamily member 6b)
- ABHD3 (abhydrolase domain containing 3, phospholipase)
- GCH1 (GTP cyclohydrolase 1)
- MORC4 (MORC family CW-type zinc finger 4)
- TYRO3 (TYRO3 protein tyrosine kinase)
- CCSAP (centriole, cilia and spindle associated protein)
- PIK3C2B (phosphatidylinositol-4-phosphate 3-kinase catalytic subunit type 2 beta)
- EXO1 (exonuclease 1)
- CCDC88A (coiled-coil and HOOK domain protein 88A)
- KLF10 (KLF transcription factor 10)
- DUSP6 (dual specificity phosphatase 6)
- PRKCD (protein kinase C delta)
- IRS1 (insulin receptor substrate 1)
- CENPH (centromere protein H)
- PLAU (plasminogen activator, urokinase)
- RB1CC1 (RB1 inducible coiled-coil 1)
- PKP4 (plakophilin 4)
- SOX6 (SRY-box transcription factor 6)
- ZC3H6 (zinc finger CCCH-type containing 6)
- RECQL5 (RecQ like helicase 5)
- NDRG1 (N-myc downstream regulated 1)
- IKZF5 (IKAROS family zinc finger 5)
- SERPINE1 (serpin family E member 1)
- MT1X (metallothionein 1X)
- CEP97 (centrosomal protein 97)
- DAB2 (DAB adaptor protein 2)
- ZSWIM8 (zinc finger SWIM-type containing 8)
- MINDY4 (MINDY lysine 48 deubiquitinase 4)
- RALGPS2 (Ral GEF with PH domain and SH3 binding motif 2)
- FOXO1 (forkhead box O1)
- EFNB2 (ephrin B2)
- RHOBTB3 (Rho related BTB domain containing 3)
- ARL13B (ARF like GTPase 13B)
- IVNS1ABP (influenza virus NS1A binding protein)
- SREBF2 (sterol regulatory element binding transcription factor 2)
- DKK1 (dickkopf Wnt signaling pathway inhibitor 1)
- AXL (AXL receptor tyrosine kinase)
- DZIP3 (DAZ interacting zinc finger protein 3)
- ANKRD13D (ankyrin repeat domain 13D)
- ARHGEF28 (Rho guanine nucleotide exchange factor 28)
- KLF4 (KLF transcription factor 4)
- ULK1 (unc-51 like autophagy activating kinase 1)
- DCLK2 (doublecortin like kinase 2)
- TBCK (TBC1 domain containing kinase)
- FRRS1 (ferric chelate reductase 1)
- GLRX2 (glutaredoxin 2)
- THSD4 (thrombospondin type 1 domain containing 4)
- FAM8A1 (family with sequence similarity 8 member A1)
- TNS4 (tensin 4)
- FMNL2 (formin like 2)
- SLC7A11 (solute carrier family 7 member 11)
- SIX4 (SIX homeobox 4)
- DUOX1 (dual oxidase 1)
- ELFN1 (extracellular leucine rich repeat and fibronectin type III domain containing 1)
- FOSL2 (FOS like 2, AP-1 transcription factor subunit)
- JUNB (JunB proto-oncogene, AP-1 transcription factor subunit)
- OGT (O-linked N-acetylglucosamine (GlcNAc) transferase)
- PSIP1 (PC4 and SRSF1 interacting protein 1)
- AKAP12 (A-kinase anchoring protein 12)
- ZFYVE28 (zinc finger FYVE-type containing 28)
- CLOCK (clock circadian regulator)
- TMC6 (transmembrane channel like 6)
- MSH5 (mutS homolog 5)
- DONSON (DNA replication fork stabilization factor DONSON)
- ZUP1 (zinc finger containing ubiquitin peptidase 1)
- RTL8C (retrotransposon Gag like 8C)
- REEP3 (receptor accessory protein 3)
- TYSND1 (trypsin like peroxisomal matrix peptidase 1)
- SDCBP (syndecan binding protein)
- UNKL (unk like zinc finger)
- CYP24A1 (cytochrome P450 family 24 subfamily A member 1)
- FBLIM1 (filamin binding LIM protein 1)
- KMT5A (lysine methyltransferase 5A)
- RIPK4 (receptor interacting serine/threonine kinase 4)
- MT2A (metallothionein 2A)
- STAMBPL1 (STAM binding protein like 1)
- KLK6 (kallikrein related peptidase 6)
- GPRC5A (G protein-coupled receptor class C group 5 member A)
- SPATA2L (spermatogenesis associated 2 like)
- WWC1 (WW and C2 domain containing 1)
- DUSP22 (dual specificity phosphatase 22)
- AKNA (AT-hook transcription factor)
- ATF6B (activating transcription factor 6 beta)
- MPRIP (myosin phosphatase Rho interacting protein)
- PPP1R15A (protein phosphatase 1 regulatory subunit 15A)
- RAD51AP1 (RAD51 associated protein 1)
- PRR3 (proline rich 3)
- PNPLA2 (patatin like domain 2, triacylglycerol lipase)
- KLHL5 (kelch like family member 5)
- ID1 (inhibitor of DNA binding 1)
- MLPH (melanophilin)
- FGD1 (FYVE, RhoGEF and PH domain containing 1)
- LTO1 (LTO1 maturation factor of ABCE1)
- EIF4EBP1 (eukaryotic translation initiation factor 4E binding protein 1)

Set: Y-33075
